Organism: Homo sapiens
Source: Enrichr library LINCS L1000 Chem Pert
Set type: genes differentially expressed after treatment with a drug or compound
Resource: https://clue.io/

Up-regulated or higher (36):
ABR, ADH5, AK2, AMACR, APOE, ARID5B, ATP2B1, BHLHE40, BRD3OS, CACNA1D, CACNG5, CAPRIN1, CCNA2, CCND2, CCR9, DDX31, DPY19L2P2, DUSP22, EPHX2, ESR1, ESYT1, GYS1, KNOP1, LAP3, MELK,
MTCL1, NEU2, NPR2, PROS1, SORBS3, TAF1D, UBQLN2, USP14, VIPAS39, ZWILCH, ZWINT

Down-regulated or lower (25):
CREBL2, APOL5, ADCY1, EED, EFCAB14, ATP6V1D, DUSP3, JMJD6, FLJ11292, ADRB2, CDK2, FIRRM, APOL3, ATP5PO, ARF1, STAT5B, CES3, ACTB, TIMM17B, SINHCAF, APBA2, HK3, BABAM2, C19orf53, CCDC81

Gene set: CPC012 MCF7 24H-BRD-A19248578-10.0
